Gene list: CDK2
Organism: Homo sapiens
Source: Harmonizome dataset LINCS L1000 CMAP CRISPR Knockout Consensus Signatures
Set type: gene perturbation
Association: gene-gene associations by differential expression of gene A following perturbation of gene B
Measurement: gene expression by L1000 assay
cyclin-dependent kinase 2. This gene encodes a member of a family of serine/threonine protein kinases that participate in cell cycle regulation. The encoded protein is the catalytic subunit of the cyclin-dependent protein kinase complex, which regulates progression through the cell cycle. Activity of this protein is especially critical during the G1 to S phase transition. This protein associates with and regulated by other subunits of the complex including cyclin A or E, CDK inhibitor p21Cip1 (CDKN1A), and p27Kip1 (CDKN1B). Alternative splicing results in multiple transcript variants. [provided by RefSeq, Mar 2014] (NCBI Entrez Gene Database, 1017)
Link: https://ncbi.nlm.nih.gov/gene/1017

Increased expression (250):
IFI27, SLC12A2, AREG, TM4SF1, BAMBI, LGALS3BP, MX1, SMAD3, IFI6, KLF4, PTHLH, ALDH1A3, AKAP12, IFIT1, DNAJC12, IFI44L, EIF5A, SP110, CDKN1A, ABLIM1, F2RL1, CXCL8, IFIT3, GBP2, TOX3,
TNFSF10, ABAT, ISG15, HMOX1, CEACAM5, ACKR3, NEBL, ISG20, GSTM3, TSPAN8, SPATS2L, TUBB2A, RAB11FIP1, DHRS2, PROM1, GPX2, MAP4K4, IL17RB, RIGI, PEG3, SMURF2, KLF6, MX2, NRCAM, IL1B,
TJP2, MVP, ANXA3, SMCO4, NPIPB3, GPRC5A, IRF7, KLF2, PTPRN2, PNMA2, TFF3, PLAT, IFI44, TFF1, ZNF91, SOX9, RRAGD, INPP4B, SAT1, PI3, ADAMTS1, ARID4A, ZMAT3, ALCAM, LIF,
FABP5, RHOC, GBP1, CARD10, TSPAN1, OSBPL10, FILIP1L, MXRA7, CAST, TNFAIP3, KRT23, MCAM, MT1X, GATA6, SEL1L3, SERPINB5, PALLD, KCTD12, SRPX2, FOSL2, SGCE, STK39, AOC1, ZBED2, TNFRSF10B,
XIC, MT2A, KRT14, RSAD2, COQ8A, ATF3, TTC39A, PPIF, VWF, SP100, LGALS4, AKAP1, FHL1, TUBB2B, AQP1, LAMC2, CHGB, OXA1L, CHST15, LIPG, CRYAB, MT1HL1, TNIP1, DKK3, DDX42,
PSMB8, GNAS, FERMT1, SOBP, GMDS, EGR1, SYBU, DAXX, DNAJB1, IL32, TUFT1, RGS5, LAMA3, TICAM1, RAB29, TAP1, CCNA2, GADD45A, MLF1, TOX, CORO1A, HSPB1, CLTB, ECM1, MAGED2,
IFIT2, PHLDA2, BIK, PEG10, TSPAN3, CEACAM6, TRIM16, JAM2, OGN, TIPARP, OASL, HBEGF, ASAP1, FGF1, PIEZO2, ICAM2, LGALS9, ARHGEF3, ACTA2, PLCE1, SERPINB6, DNAJA3, NEDD9, SLC2A6, PPA1,
RND3, RRAD, CACNA1D, GUSBP3, LINC00623, MCL1, FGFBP1, SAMD4A, GAREM1, IER3, S100A14, LRP4, CERS6, PITX3, SERPINB1, RGS4, CCN2, CX3CR1, EDN3, FEM1C, KHDRBS3, MAB21L2, IL1A, EIF2S3, MAPK13,
SPATA20, OAS2, MORC4, EFNB2, PSMB9, IL6, DNAJC1, RNASET2, ITGB4, FAM107A, SLC44A4, RALA, SFRP4, MBNL2, SLC2A10, RBM34, PDLIM1, ANK2, GSK3B, POPDC3, COG7, GTF2H3, MT1H, TGFA, CXCL10,
AOX1, FEZ1, CH25H, IRF1, ZYX, NEAT1, HMGCS1, POLDIP2, LIMK2, ACD, PRSS3, RNF128, GEM, LITAF, CXCL1, F2R, WLS, AMACR, FCGBP, APOL2, FLNB, APBB2, GSTK1, HILPDA, NCALD

Decreased expression (249):
KIF20A, DLGAP5, PLK1, TMEM158, ASPM, NEK2, KIF14, CDC20, CENPF, RACGAP1, BIRC5, CDK2, LUM, HPGD, NUSAP1, NDC80, ANP32E, PRC1, FAM3C, PTTG1, NELL2, BUB1, NRGN, LTF, GTSE1,
OIP5, AURKA, DEPDC1, CDCA3, CCNB2, CIT, CHI3L1, HMGB3, FOXM1, HMMR, CENPE, HMGB2, CDKN3, YKT6, TXNDC9, APOBEC3B, SMCHD1, ATF1, ID1, MAD2L1, KIF11, NTS, TROAP, ACSM3, JCHAIN,
CEP55, ESPL1, MYBL1, TOP2A, UBE2C, SUB1, PAFAH1B1, MDFIC, IMPA2, SLC30A1, ARL6IP1, SMC4, CKS2, PTP4A2, TMPO, KIF4A, LMNB2, UBE2S, LBR, PPP1R12A, PIMREG, MMP9, SPP1, CKAP2, ANPEP,
PSRC1, KIF23, KANSL2, CDC25B, NEMP1, RESF1, TMT1A, SLC38A2, PBK, UBE2N, HBD, ANGEL2, PCF11, TWF1, DCT, CDCA8, AZF1, CDK19, CLC, CBX5, KIF18A, H2AX, ITGAE, ANO3, BUB1B,
CDH1, SPC25, IARS2, SHROOM2, TACC3, CYP1B1, PLXNC1, PDGFC, CKS1B, HMGB1, MGAT2, CDK1, PMEL, ZDHHC17, CXCL9, TTK, MPHOSPH9, ASF1A, UBL3, RLIG1, SERPINF1, ALDH2, COL1A2, CXCR4, TPX2,
BCLAF1, NLRP2, PSMA2, SUV39H1, NEIL3, TRAPPC8, SHMT2, WASHC4, WTAP, CCP110, FBXO5, NUP50, RNF41, ZNF586, PARPBP, HJURP, PTTG3P, HNRNPA1, KIF18B, SLC37A4, HNRNPH3, ADCY1, FBLN1, CD40, CPS1,
DBF4, PTGES3, SETD1B, C4BPA, GNG11, SPAG5, PRKCB, TMX1, RAD21, LARP4, H2AZ2, AGL, MYCL, HNRNPA3, CRISP3, CDC25C, ACSL1, OSBPL8, EMP3, FGA, RXRA, ZBTB18, RBX1, EDRF1, AURKB,
CP, CALR, FBXW2, HP, INSIG1, TIA1, NCAPD3, FZD2, CEBPA, TARDBP, MARS1, HOXB2, CENPA, ROCK1, PRG2, CD48, PRKAR2B, LTBP1, CKAP4, LTA4H, ATMIN, CA12, SEC23A, CHAC1, CSGALNACT1,
KIF15, SPDL1, SLC26A2, MS4A3, ACTR6, POLR3B, PRUNE1, DPYD, TRMT5, PIGN, SCAF11, TFPI, YME1L1, STEAP3, NDN, CDKN2C, HERPUD1, GRB14, FOXF2, ESR1, SYNE3, RPS4Y1, NID2, LIN28A, UNC50,
PPP1CB, FBXL14, PAPSS1, SEPHS1, IGFBP1, KRAS, PFDN5, TSFM, ATP2A2, SIRT3, TAF5, TIMELESS, ECHDC3, CMTM6, ANXA4, KIF20B, TDG, PANK3, SSBP3, DCP2, BTBD2, CRYM, MAPKAPK5, SEH1L
